Set: CPC006 SW620 6H-phorbol-12-myristate-13-acetate (pma)-10.0
Species: Homo sapiens
Database: Enrichr library LINCS L1000 Chem Pert
Set type: genes differentially expressed after treatment with a drug or compound
Resource: https://clue.io/

Up-regulated or higher (189):
C2CD3, ABHD2, BLTP1, NALF1, ASCL3, CREB3L1, MTCL1, EFNB2, CTRB2, CLDN7, SH3BP5, ADAR, BDH2, CALM1, CDC14B, ADCY9, ATXN2L, KBTBD2, CDK8, EPHA3, APMAP, DDX28, DICER1, ATP2B1, PKP3,
CNMD, EMG1, FBXO9, C1QA, CHRNA3, FUBP1, C1QB, GATA1, ADCYAP1, HLTF, ACTG1, AP1M2, PTK2B, LRRC14, LAP3, IL21R, AZIN1, SLC5A6, APOE, REEP5, ATG9A, ASIC2, BCR, FZD3, EMSY,
PPIL2, HNRNPH2, BRD2, CCDC106, NTRK2, KCNMA1, CLN5, EDEM3, BCL11B, ZNF329, ERLIN1, F11R, PCCB, BCLAF1, ADH5, AK2, ATP2B3, APBB1, CENPS, AQP1, CCR9, CHMP1B, ADSL, ALG12, EN2,
ARID5B, DNAI2, CERS4, MLX, GSTM1, APEH, CDC40, HLF, DBH, BAIAP2, CHPF2, NOS3, ATXN3, HLA-DRA, DUSP22, ATP5F1D, TMEM230, OR2B2, ATF4, CTBP2, AKR1B1, BEGAIN, GYS1, CNTNAP2, MLN,
CFH, AOX1, IL17RC, CCHCR1, ENDOU, CDHR1, EPB41L3, CAV2, TP53, NFKBIA, CEP76, ATP6V0A1, GCFC2, UGGT1, ARHGEF16, CACNB2, FAM149B1, SYK, DCAF6, COL1A1, BCL6, AKT3, LAMB4, CCL17, CAPZA2,
SYNGR3, RAC2, CCR1, H2BC8, SMC1A, ARPC2, B9D2, EZH2, ASRGL1, ARHGAP28, MVB12B, AHNAK, DDX31, CAPN6, ESD, SMARCA4, CEBPD, GRAMD1B, ASB4, ADAM28, GULP1, NOX4, CLN8, ILK, GPC1,
IL22RA1, ITGA2B, WSB1, ZNF451, BAP1, ASAP2, HEBP1, BRS3, LDB3, ARHGEF3, LAMB1, MIA2, ATXN10, INTS3, DDIT4, HTR5A, CAPG, TMEM59L, IL4R, RNMT, CNPY2, ADRA2A, HSD17B11, JPT2, CEP72,
ABI2, PNMA2, ANKRA2, GMDS, CHEK1, CALU, DOCK6, AGRN, HNRNPAB, ARHGDIA, ATP2C1, ENPP1, ACSBG1, CARMIL1

Down-regulated or lower (84):
CNTN5, NOX1, ARL6IP4, TAF6, ZMYM2, KBTBD11, DKC1, GP2, CBFA2T2, CRK, HSPH1, GINS1, RXYLT1, AMOT, TNFRSF21, DENND6B, IKBKE, PSMG1, CRISP3, NPM1, CLIC3, DDR2, ADAMTS2, FOXK2, CEP104,
IL6, AGGF1, COPB2, COBLL1, TAC1, CCNG1, SCARB1, ATP6V1D, DCTN1, AP3S2, SPINK2, ARF1, TNIP1, GNRHR, RPL39L, CYP1A1, AOAH, CLCN7, CAPRIN2, DPF2, CSNK1A1, ERP44, DIAPH1, HADHA, ACO2,
DCK, ATRN, ITCH, STK25, ANXA2P3, PRSS23, CA9, CHST3, DPYS, GM2A, H2BC8, GOLGB1, GABRE, BCAT2, NPAS2, CRB1, SMNDC1, GGA1, KDSR, NRIP3, DNAJB1, HAUS6, MRPL19, EIF1, CALHM2,
GGA3, GFER, PFKL, SESN1, HSPA1A, IGHM, FBN1, IRF5, CIB2
